Set: Down syndrome DOID-14250 human GSE42956 sample 1061
Species: Homo sapiens
Database: Enrichr library Disease Perturbations from GEO
Study: GSE42956
Set type: genes differentially expressed in disease samples or models against controls
Resource: http://www.ncbi.nlm.nih.gov/geo/

Up-regulated or higher (306):
ACAP1, ACOX2, ACTA1, ADAMTS1, AFP, AMH, ANXA2R, APCDD1L, APLNR, APOBEC3G, ARHGAP28, ARHGDIB, ARMCX5, ARSL, ATP8B3, BACE2, BCL3, BGN, BTBD17, C1orf105, C6orf120, CA4, CABP7, CALCR, CAPN6,
CBLC, CBR3, CCL2, CCL26, CCSAP, CCT6B, CCZ1B, CD27-AS1, CD70, CDA, CDH11, CEBPB, CER1, CHP2, CLDN1, CLEC11A, CLEC1B, CLEC4G, CLIC6, CNN1, COL5A2, COLEC11, COLEC12, CORO1A, COTL1,
COXFA4L2, CPNE8, CRLF1, CRYAB, CRYBA4, CRYM, CSRP1, CST1, CYCSP52, CYP1B1, DACT1, DACT3, DDX3Y, DHX8, DISP2, DKK4, DLGAP4-AS1, DLX5, DNER, DNMT3L, DPEP3, DPF1, DPPA2, DPPA3, DUSP5,
DYSF, EBLN2, ECHDC3, EDN1, EHD2, EIF1AY, EMP1, ENC1, ENPP2, EOMES, EPHX1, ETV5, EVA1B, EVA1C, F12, FABP3, FAM110D, FAM162B, FAM167A, FGF17, FGF19, FGF8, FOXC1, FOXJ1, FRZB,
GADD45GIP1, GAL, GDF3, GFOD1, GLI1, GLIPR1L1, GLIPR2, GNG11, GNG3, GNG8, GPR143, GPR83, GPRC5C, GPSM3, GRM4, GRP, GSTM1, GSTT1, HAND1, HAPLN1, HAS2-AS1, HESX1, HLA-A, HLA-DRB6, HNMT,
HNRNPCL2, HOXA5, HOXB5, HOXB8, IDH2, IFI16, IGFBP4, IGSF5, IL10RB, IL17D, INSYN1, IQSEC2, IRX2, IRX6, ISG15, ITM2A, KDELR3, KDM5D, KDR, KLF2, KLRB1, KRT16P2, KYNU, LAYN, LEFTY2,
LGALS1, LGI1, LHX1, LOC401052, LOC644936, LOX, LOXL1, LRFN5, LRRC4B, LRRN3, LTBR, MALL, MARCHF4, MC1R, MESP1, MFF, MFSD6, MIMS2, MINDY2, MIR130A, MIR1471, MIR574, MIXL1, MMP1, MMP10,
MMP9, MOSPD1, MUCL3, MX1, NANOG, NANOS3, NAPRT, NDST1, NFE2, NFIX, NLGN4Y, NLRP2, NNMT, NODAL, NRG3, NRN1L, NSG2, NTF3, NUDT18, OPRK1, OSR1, PAPPA, PCDH19, PCK2, PCP4,
PCSK1N, PDGFRA, PDGFRB, PGK2, PKDCC, PLA2G4C, PLD5, PLXND1, PMP22, POSTN, PRMT2IP, PRRX1, PRRX2, PRSS23, PSMD9, PTCHD1, RAB9BP1, RAC2, RANGRF, RASD2, RELB, RGMB, RGS4, RHOU, RINL,
ROR2, RPP14, RPRML, RPS23, RPS4Y1, RPS4Y2, RSPO2, RWDD2B, S100A4, S100A6, SAMD4A, SEMA3F, SERPINB1, SETD9, SFTPD, SH3PXD2A, SHISA2, SLC16A1, SLC16A3, SLC1A3, SLC35D4, SLC37A1, SLC38A5, SLC46A3, SLC52A3,
SLC7A10, SLITRK5, SLN, SNCAIP, SOSTDC1, SP5, SPIB, SPINK2, SPR, SRY, STARD8, STKLD1, STMN2, SYT4, TBXT, TCL1B, TEK, TENM4, TFAP2A, TFF1, TFF3, TGFBI, TGM2, TIMP3, TIMP4,
TLE2, TLE6, TM4SF1, TMEM154, TMEM169, TMEM35B, TMPRSS2, TMSB4Y, TOR4A, TP53I11, TRAPPC2B, TRIM2, TRIM61, TSHZ1, TTTY15, TTYH1, TWIST2, UCMA, UGT2B11, UNC5A, USP9Y, VLDLR-AS1, WARS2, WDR25, WDR86,
WNT5A, ZBED10P, ZDHHC22, ZNF280D, ZNF385A, ZNF425

Down-regulated or lower (294):
ABHD18, ACTN3, AFF1, AFMID, AGAP6, AHI1, AHSA2P, AKAP8L, ALDOB, ALG11, ALMS1, ANKDD1A, ANKRD26, ANOS1, APBB3, APOA1, ARIH2OS, ATAD3B, ATG16L2, BRD10, BSN, BST2, C17orf75, C19orf33, C19orf84,
CACNA1H, CACUL1, CAPN12, CAPRIN2, CASC15, CASD1, CAT, CCDC137, CCDC152, CCDC18, CCDC88A, CDC42SE1, CDH10, CDK11A, CDKAL1, CENPE, CEP120, CEP152, CEP250, CEP290, CEP70, CEP72, CERS1, CHCHD2, CHDH,
CHKB, CHTF18, CKAP5, CMYA5, CNTLN, COL7A1, CPEB4, CPT1B, CPXM2, CRIPAK, CROT, CRYBB2, CRYZ, CTSF, CUTALP, CXCL5, DDTL, DEFA6, DEMA1, DHFR, DNAJC11, DNAJC15, DNM1, DOC2A, DOCK9,
DTD2, EBI3, EGR1, EGR2, EIF3CL, EMILIN3, ENTPD4, FAM133A, FAM24B, FAM53A, FAM90A1, FBXL2, FCF1, FGD6, FGFR2, FOS, FOSB, GK5, GLCCI1, GLI4, GM2A, GOLGA4, GOLGA8A, GOLGB1, GOLIM4,
GPR27, GRM8, GSDMB, GSTT2, GSTT2B, GUCA1B, H19, H2AC6, HEATR5A, HEXD, HP1BP3, HS6ST1, HSD17B6, HSPA4L, IFTAP, IMMP1L, IMPA1, INPP5E, JMJD7-PLA2G4B, KIFC2, KLHL4, KNOP1, KRABD2, LENG8, LIAT1,
LOC100190986, LOC653653, LRP5L, LRRC69, LSM14B, LYSMD1, MAGED4, MAGED4B, MAMDC4, MAN2C1, MAP1B, MAP3K21, MCCC2, MCM7, MCOLN2, MDM4, MEGF6, METTL16, METTL27, MGAT4C, MIA3, MIGA2, MIR124-1HG, MIR25, MIR302C,
MKI67, MPHOSPH8, MPPED2, MT2A, NCOR1, NECAB2, NEMF, NINL, NNAT, NOMO3, NPHP4, NPIPB5, NR2C2, NRBP2, NRGN, NUP58, ODAD2, OLFML2B, OPN3, OSBP2, OTUD3, PACS2, PARG, PCDHB5, PCED1A,
PGGHG, PHF21B, PIM3, PKP4, PNISR, POLR1A, POLR2E, PPIEL, PPP2CB, PRKAR1B, PRR11, PRR4, PRSS45P, PYROXD2, RCC1, REEP3, REST, RGPD2, RGPD8, RIMKLB, RNY4, ROCK1P1, RSF1, RSPO3, SAPCD1,
SELENOO, SIRT7, SLAMF7, SLC24A1, SLC2A4RG, SLF1, SLFN13, SLX1A, SMG1P1, SMG1P2, SNAR-A1, SNHG12, SNHG14, SNHG17, SNHG5, SNORA33, SNORD108, SNORD110, SNORD13, SNORD38A, SNORD56, SNORD57, SNORD99, SOS1, SOX12,
SPTBN1, SPTY2D1, STEEP1, STX1A, STXBP3, SULT1A3, TBC1D23, TECPR1, TIMM10, TMEM145, TMEM168, TMEM175, TOLLIP, TOP3B, TRIM65, TROAP, TRUB1, TSTD1, TTC14, TUBG2, TUT7, TXLNG, TYW3, UCP2, UVSSA,
VGF, VHL, VRK3, VTRNA2-1, WASHC2A, WDR48, XIAP, XIST, XPC, XPOT, ZBTB12, ZCCHC12, ZFP57, ZFX, ZKSCAN1, ZMYM2, ZNF121, ZNF135, ZNF177, ZNF224, ZNF236, ZNF285, ZNF300, ZNF326, ZNF331,
ZNF34, ZNF350, ZNF404, ZNF429, ZNF454, ZNF470, ZNF502, ZNF559, ZNF560, ZNF562, ZNF585A, ZNF609, ZNF610, ZNF662, ZNF667, ZNF667-AS1, ZNF680, ZNF692, ZNF737
